# CPC014 A375 6H-stk397047-10.0

Organism: Homo sapiens
Source: Enrichr library LINCS L1000 Chem Pert
Set type: genes differentially expressed after treatment with a drug or compound
Resource: https://clue.io/

Up-regulated or higher (124):
AAK1 AASS ABCA5 ABCD3 ADAM11 ADAMTS7 ADH5 AFF1 AGRN AK2 AKR1B1 AMDHD2 ANKRD36BP2 AP2S1 APEH APOE AQP1 ARHGAP33 ARHGAP35 ARID5B ARL6IP1 ARSD ASIC2 ATP11A ATP1A1
ATP2B3 AURKA BATF BCLAF1 BIN2 C11orf71 C1QA C1QB C5 CA4 CACNB2 CACNG4 CACNG5 CALU CARMIL1 CAV2 CCDC59 CCND1 CCR9 CD44 CDC40 CENPS CGA CHKB CHMP1B
CLEC16A CNPY2 COPZ2 DGCR11 DICER1 DSG2 DUSP5 EIF1AX EN1 EN2 EPB41L1 FAIM FBXL12 FMO2 FOXC2 GABRB3 GCAT GLP2R GPR107 GPR22 GRM5 GTF2E2 GYPA H4C4 HDAC6
HEMK1 HLF HLTF HNF4G HNRNPAB HOMER2 HSP90B1 HTR5A HUS1 HYMAI IFNA2 ITPK1 JPT2 KIF5C LAP3 MYOZ2 NABP1 NOSIP NOTCH1 NPHP4 NPTN NR0B1 NR0B2 PGR PHKB
PPIL2 PTK2B PTPRF REEP5 REG1CP RNGTT SIRT3 SMNDC1 SMYD3 SPAG7 TCERG1 TCP10L3 TCTN1 TLCD3A TMEM97 TNK2 TWF2 UBE2C UBQLN2 UTP14A YJU2 ZC3H7B ZNF148 ZNF586

Down-regulated or lower (20):
CASKIN2, BBIP1, HFE, DYRK1B, FPGS, DNPH1, API5, HTRA1, CCL22, TPD52L2, B9D2, DPY19L2P2, PRDM16, DPM3, IDH2, XPNPEP3, ASS1, KNOP1, ADCK2, DAXX
